# FGFR3 KNOCKDOWNSHRNA 41DOXYCYCLINEINDUCEDHUMAN GSE41035 SAMPLE 1252

Organism: Homo sapiens
Source: KEA3, kinase perturbations GEO library
Content: genes that change after a single kinase is perturbed (GEO study)

Genes (255):
PDGFD, GSDMD, RRAGD, GPR34, TTC19, ARMCX6, IFIT1, OSR1, PRSS23, MYADM, IFNA16, GPC4, OXT, TM7SF2, PLAU, GABRP, AKT1S1, LOC100128909, CUZD1, MT2A, DRG2, FRAS1, ZBED2, LCT, ZNF582,
MT1HL1, SNCAIP, DPP10-AS1, ASIC5, PTX3, MISO1, SUSD5, WIPF1, RAD50, SPP1, SHE, GASK1B, IDH2, CD109, FGFBP1, PEG10, LOC100506235, DNAJB8, SLC25A21, ICAM5, ZNF610, FLJ33544, LOC643549, TNFSF18, LOC51145,
IFI6, F9, KIAA0509, PIK3C2G, HCLS1, CAV1, HSPA2, CRB1, MYO18A, LINC00928, FGD5, VENTX, LOC100287037, DYRK4, H4C10P, ENTREP1, NRAS, CTSO, TCF7L1, WLS, ASF1B, TMEM45A, NAP1L5, PALM2AKAP2, ANKRD13C-DT,
CYP1B1-AS1, IFT38, TSPAN8, MT1F, LOC101928940, TMEM139, OR2H4P, SLC16A1, IFI30, F13A1, GABBR2, UCP2, LOC729173, BMP10, SLC24A3, CLIC3, NECTIN3, BEGAIN, LOC100289436, CENPV, CRISP3, TP53, PDZK1, SYPL2, GAS1,
ANKRD6, SERPINH1, HDX, CNN3, ZDHHC8BP, MARVELD1, CYS1, OLR1, CPVL, NIBAN1, LOC100130357, A1CF, SCAMPER, BLNK, LINC02877, BEX2, SLC16A9, PCSK9, GPR85, LY6S-AS1, WT1, CHIT1, IFITM1, PYCARD, FAM229B,
CA2, EN1, UBB, CHST2, BFSP2, LIPG, ZFP3, DPEP2, LOC286083, NOVA1, RUNDC3B, FRMPD2B, KRT75, LOC102606465, MAPK7, KRT5, PRKCQ, LOC400654, CCNP, NPC2, IFI27L2, NME4, HERC5, THBS1, ODAD3,
TEX19, EPB41L2, RYR1, DLK2, ADGRB2, PLSCR4, ZNF883, GSC, OXGR1, AFM, GLRB, TAC3, PEMT, LINC01432, C16orf54, B9D1, NT5M, ANXA3, IFI27, ID2, TRIB3, DMKN, RNASE6, HSD17B3, ARHGEF6,
LOC255654, TRPC1, BEX4, MUC19, GABRR1, BDH2, VN1R2, CDCA7, KIAA1210, CMTM3, AGBL2, CARD18, SPINK4, IGSF21, UBBP2, EFHD1, PRPSAP2, LGALS1, UBE2E2, SMKR1, COL4A2, ARMCX2, CYP2F1, LHFPL6, LOC101928446,
LGR5, ABTB3, BASP1, TTTY11, HTR2C, LOC100509694, SHANK1, PLPP7, MT1H, LIPE, CHST10, CYP2S1, PGBDF, MDK, HMX2, ALDH3A1, LOC101929897, SLC35G2, CHST4, ECI2, LRRN1, GALNT8, IGLV6-57, ZNF861P, SHISA2,
DAOA-AS1, CERCAM, PITRM1-AS1, COL5A1, FABP5, ROBO1, MT1X, TRIP6, NMB, KRTAP5-AS1, PCDHA9, RBM34, TMEM52B, TCEAL8, STING1, CAPSL, POGLUT3, SCD, CD72, ARMCX3, NLRP9, KLHL13, KRTAP10-12, DPY19L2, CTNNAL1,
LOC100506047, PLAGL1, EPN2, ANP32D, LY96
